# Cryptosporidium parvum_human_cultured intestinal epithelial cells_GDS3500_microbe:204

Organism: Homo sapiens
Source: Enrichr library Microbe Perturbations from GEO
Set type: genes differentially expressed after infection
Resource: http://www.ncbi.nlm.nih.gov/geo/

Up-regulated or higher (361):
GEM, IL1B, MANF, PDCD10, H3-3B, MYL12A, MMP1, HSP90AA1, TALDO1, CD59, NR4A2, SFN, LDHA, ANXA2, RPS16, ANXA11, EPAS1, CHMP2B, H2AZ1, PLAT, RAB10, CEACAM6, JCHAIN, RPL36AL, RAB5IF,
MSN, UBC, KRT20, RPL22L1, TMED2, ORMDL2, MMADHC, PSMA4, PSMD14, RPL18AP3, CXCL1, MUC13, YWHAZ, RND3, GNG5, CYTIP, HSPE1, HYOU1, IL6, ANXA3, IL13RA2, YWHAG, NFIL3, ZFP36, GCNT3,
ADM, TMEM45B, PLP2, DDX21, PI3, PLSCR1, PLEK2, TM4SF1, VEGFA, TUBB4B, TM4SF20, TNFRSF21, JOSD1, DDIT4, GPX3, ARFGAP3, LOC100505937, G0S2, IFITM2, HSPA1B, IER3, RNASE1, LIF, PCBP1, JUNB,
LCN2, NNMT, EIF4A1, TXNIP, ZFAS1, C11orf96, AKR1B1, DUOXA2, EPCAM, NPTN, FLNB, POMP, CLCA4, ASS1, COL4A1, MAFF, DNAJB9, PTGS2, SNHG6, SDCBP, MYDGF, HSPA5, BZW1, EDNRB, ITGA2,
CXCL8, LGALS1, CXCR4, CYSTM1, STC1, TNFAIP3, ATP1B3, FDPS, RPL26, GSKIP, COL6A3, CEACAM1, OAZ1, LAPTM4A, DUSP5, KRT19, SHC1, CSF3, RPL24, FAU, KLF10, NAMPT, TUBB6, DNAJB11, RPS25,
MIR1244-3, C19orf33, ODC1, FTH1P5, HIF1A, PSMA6, CIB1, LAPTM4B, GPRC5A, RAC1, RPLP0P6, PABPC3, PSMD8, CYP51A1, ITGB1, MMP12, CAPN2, MTCH1, SRGN, SEC61B, TNFAIP6, PSMA1, TMSB10, CEMIP, DYNLL1,
ARPC2, PPP2CB, FDFT1, THBS2, CLIC1, ATF4, TUBB, GJA1, SRP14, TFF1, GAPDH, SSR2, CAPG, BHLHE40, CEBPB, SH3GLB1, MAL2, CD24, SOD2, RNASEK, NDUFV2, ID1, ANXA1, TBCA, MMP10,
ALDOA, GREM1, NCOA7, TMEM158, SNRPG, RHOA, HSPA8, TM4SF4, MORF4L2, CHCHD2, SNX9, RHPN2, ERO1A, NOP10, S100A16, H2AC19, RAB1A, RAB31, PEA15, RPS8, SEC61G, BTG1, CD63, REG1A, SERPINE1,
CEBPD, KTN1, REG1B, RAN, IL1R1, AKR1C2, TUBA1B, RPS5, PLIN3, PGK1, IFITM1, SOWAHC, TXN, PFKFB3, EMP1, BNIP3L, SH3BGRL3, NFKBIZ, PLAC8, TSPAN1, PDIA6, PNRC1, SERPINE2, MSMO1, ANXA2P2,
STK39, RHOC, TFPI2, TMEM54, PLAU, IFI30, TUBB3, PHC2, STOM, DNAJA1, SERPINB1, RPS21, DNAJB1, CXCL2, DYNC1I2, CIAO2B, ITGA5, CTSL, VDAC2, EIF3I, PSMB1, AREG, MYL12B, CTSB, PRKAR1A,
ERRFI1, ADAMTS1, TRAM1, GNE, YBX1, HSP90B1, IFITM3, COL4A2, HSPA1A, EIF4H, DHRS9, RPN2, PFN1, TUBA4A, ENO1, YBX3, RPS14P3, CEACAM5, PLAUR, HIGD1A, GSTP1, ANXA5, SELENOS, LOC100288985, S100A6,
SEMA4B, RPL8, CD14, SERINC1, IL33R, ISG20, DYNLT3, HSP90AB1, EPS8, GADD45A, BASP1, FABP5, MIF, HDAC1, RGS2, ARPC3, RPS9, TUBA1C, ARF4, HERPUD1, INSIG1, EIF6, WSB2, CCL20, TIMP1,
MMP3, FHL2, KRT8, AKR1C1, CDK2AP1, SLC38A2, TCEAL9, RPL36, S100A10, RACK1, CCL2, SNRPD2, TMSB4X, IL7R, RHOG, NGRN, NT5C3A, CLEC2B, DYNLT1, PTMAP5, PDZK1IP1, PPIB, ITGAV, CXCL3, CAP1,
MORF4L1, GSTO1, DUOX2, PKM, ACTR3, MRFAP1, SELENOK, RPL4, KRT18, AGR2, FGFBP1, RAP1B, SERPINH1, TGFBI, RPL35, FST, DMBT1, CXCL5, LDHB, PTP4A2, TAGLN2, RPS7, NFKBIA, EIF1, CD55,
HLA-E, SERP1, LITAF, TSPAN8, SAT1, S100A14, SQOR, MCL1, LAMB3, S100A11, PNP

Down-regulated or lower (239):
SCP2 MAOA FMO1 CLCA1 COX6C ACY1 SULT1A1 PDZK1 HMGN3 GABARAP TFF3 CES2 UGT2A3 CRIP1 DPP4 MT1HL1 FBP1 CDHR5 ACE MT-CO2 GNA11 REEP6 DHRS11 CST3 FOS
HLA-A EEF2 CCL25 RPL13A ADI1 ALDH1A1 MATN2 PTPRO PDLIM1 OLFM4 ACE2 IGKC APOA4 PCK2 DCAF6 RPL34 TPT1 MT-ND3 ENPEP HLA-DPA1 EEF1G H3P6 IGLL3P SULT1A2 CHP2
ANPEP EEF1A1 RPS4X C1QA CYP3A5 CYAT1 FTL HEBP1 EMB ALDOB SPARCL1 GSTM2 GUCA2B XPNPEP2 GPR160 UGT1A4 PRAP1 CCL5 SLC7A7 PMP22 APOB CPS1 SLC7A9 SLC5A1 APOC3
SI MT-ND2 PEPD CXCL14 CDH17 DDC MT1H CYBRD1 NTS PGRMC1 GPR15LG HNRNPA1P10 ATP1B1 LOC100505584 SORL1 C3 PTTG1IP KCNJ13 TDP2 MS4A8 CLRN3 HSD11B2 PRSS2 SOD1 SLC26A3
HLA-DRA ABCG2 PCK1 LOC652493 ADD3 ADH1C MME NHERF1 DGAT1 SLC3A1 AKR1A1 AADAC ALDH2 NAALADL1 HLA-DMB RPS20 MGAT4B AOC1 BLNK HEPACAM2 GUCA2A HSD17B2 SELENOP A1CF MT1M
CYP4F2 SGK1 MYL9 MT1E RNF128 MTTP SLC12A2 TMT1B MALRD1 SH3BGRL SMIM24 CPO PPP1CC MT-CO1 CDHR2 HMGN2 CAT LGALS4 CD74 GSTA1 FCGBP ITM2B UGT1A10 ADAMDEC1 CCNG1
TMBIM6 AKR1C3 DEFA6 TAGLN PLA2G2A RPL23A LGALS2 MT-ND4 SUCLG1 FCGRT ACTA2 SLC10A2 NDRG1 HADH PEBP1 HLA-DRB1 PAPSS2 MEP1A OAT TOMM7 MT1X LGALS3BP TNFSF10 REG4 IGHG2
IGK SLC25A6 REG3A ATP1A1 OPHN1 MT1F SLC6A19 TST ECHS1 MEP1B COX5A SLC46A3 HSD17B11 LYZ PHYH PBLD CYP3A4 SPINK4 MGAM HADHB MGP RPL41 AGR3 CMBL UBB
APOA1 SAT2 MT-ATP6 ACADM MT2A ATP5F1C MYO1A EPHX2 PKD1P1 TRMT5 HLA-DRB5 SLC40A1 ITLN1 A2M CYB5A MT-CO3 PTGR1 GBA3 MT1G RPS18 TMT1A ST6GALNAC1 C1QC CBR1 NCOA4
COXFA4L3 EEF1A1P9 MUC2 ZG16 CYP2J2 ACSL5 DCN IGKV1OR2-108 C17orf78 DEFA5 DPEP1 SLC25A5 RBP2 FABP6

Study: GDS3500
